Organism: Rattus norvegicus
Source: Enrichr library DrugMatrix
Set type: genes differentially expressed in rat or human cells and tissues after a compound
Resource: https://ntp.niehs.nih.gov/drugmatrix/

Up-regulated or higher (325):
Hspb7, Ppp1cc, Tmem50a, Phospho1, Eif4ebp1, Rpl10a, Ywhag, Ube2b, Tmed9, Timm23, Psma1, Scn1b, Emc3, Selenow, Pgk1, Trap1, Nol3, Ergic1, Rcan2, Tceal9, C17h6orf62-ps1, Fth1, Prkag1, Dstn, Rere,
Ramp2, Mrpl28, Iars1, Psmc2, Rbm10, Psmc5, Slc25a20, Cdc42, Trappc2l, Ypel3, Echs1, Usp5, Canx, Mrpl18, Tln1, Tmem256, Tmod1, Mrpl16, Bgn, Pnpla2, Atp6v1c1, Ndufb11, Gpc1, Clic4, Rpl39,
Rps8, Coq10a, Camk2g, Uqcc1, Map1a, Psmc1, Mmp14, Selenop, LOC685548, Csrp3, Ube2r2, Ltbp4, Atp5f1d, Alpk3, Nek7, Ybx3, Gpx3, Actn2, Acads, Egln1, Hand1, Slain2, Rexo4, Ehd4, Lmod2,
Sdhb, Atp5mc2, Pdlim3, Bri3, Dgat2, Ppm1b, Cbx6, Nedd4, Usp2, Rho, Per1, Sh3bgr, Anp32e, Arf5, Poglut3, Clu, Tmt1a, Alas2, Uqcrh, Nrbp2, Ckm, Mcrip2, Ucp2, Sorbs1, Fmo1,
Akr1b1, Polr2g, Cd63, Srsf5, Adamtsl4, Ciapin1, Pccb, Sesn1, Map3k12, Tmem38a, Kcna2, Ldha, Kansl2, Atp6v1f, Sytl2, Npm1, Pcbp4, Fitm1, LOC690109, Tle5, Mtus1, Bsg, Ppp2r1b, Wbp2, Ppm1a,
Sparc, Tmem98, Sec11c, Nr0b2, Glul, Pgrmc2, Pkig, Oxa1l, Mtch2, Pfdn1, Atp5pb, Prkab1, Tmem50b, Gpihbp1, Mylk3, Usp14, Dusp3, Cpt1a, Psme1, Dennd5a, Hspb6, Ndel1, Obscn, Cxxc5, Ivd,
Dlat, Cavin2, Dusp2, Tcea3, Pln, Retsat, Gdi2, Bhlhe41, Mrfap1, Dcn, Rpl12, Pi16, Jup, Vim, Jade1, Apoe, Tpd52l1, Ndufa3, Ngdn, Acsl1, Hk1, Sorbs2, Rarres2, Prkar1a, Plekhb2,
Atp5po, Rhoa, Cox17, Kiaa1191, Acadl, Optn, Sirt5, Atp6v0b, Dram2, C1qb, Immt, Pik3ip1, Plbd2, Rps20, Ndufb8, Acta2, Fkbp1a, Anp32a, Prdx2, Idh3g, Ppp3r1, Ak3, Phlda1, Man2c1, Eci3,
Pcca, Ankrd46, Ttn, Rtn2, Hspa8, Gmpr, Nptn, Mfge8, Agl, Cox14, Sparcl1, Wls, Tns1, Slc2a4, Ptpn11, Calm3, Pnp, Pcolce, Sod1, Txn1, Ap2m1, Vps25, Psmd11, Dsp, Gstp1,
Clpx, Rraga, Wsb2, Ctsd, Npc2, Adh1c, Klf9, Stmp1, Pttg1ip, Med25, Slc25a33, Eef1b2, Pfkm, Tspan3, Mfap5, Tubb4b, Calm2, Wdr83os, Ptgis, Serf2, Sat2, Gda, Aoc3, Snx33, Vdac3,
Pdk2, Inha, Hibadh, Hadhb, Slco2b1, Ldhb, Nr1d2, Vps29, Rrad, Prodh1, Tnfsf12, Got2, Gabarap, Tmem82, Hadh, Sumo3, RT1-Da, Ptp4a3, Auh, Ctdsp1, Icam1, Kmt5c, Psmd4, Rtl8a, Sypl1,
C1h11orf58, Rab11b, Tmed2, Tsen34, Ephx1, Psma6, Trak2, Eif3g, Hfe, Cdv3l1, Herpud1, Rnf10, Ide, Ccdc80, Mgp, Rbbp7, Cast, Dusp7, Cdh13, Slc16a1, Trim72, Rpl23, Cryab, Itm2c, Acox1,
Pde4dip, Myl3, Gyg1, Slc4a3, Atp5mc3, Hnrnpa1, Tpt1, Cd36, Sgcb, S100a4, Gpcpd1, Prdx1, Btbd2, Ndufs2, Sdhd, Stard10, Hsbp1, Slc25a4, Jam2, Dkk3, Ppa1, Sln, Maf1, Pdrg1, Churc1

Down-regulated or lower (275):
Kmt2b, Itgb1bp2, Timm10, Chchd3, Ccng1, Adora3, Mag, Cxcl11, Inpp5a, Tfrc, Btg2, Mrpl42, Pdk4, Hrc, Dhrs7c, Chst10, Cnn3, Eif5, Slc12a7, Mrps18b, Vps51, Tacr1, Samm50, Taf4, Efr3a,
Rab11a, Macrod1, Pts, Gclc, Fam111a, Pdia3, Irf7, Pcsk7, Cd74, Acadm, Wipf1, Mef2a, Mrpl41, Gfm1, Hspe1, Col6a1, Cox6a2, Dennd2b, Hypk, Myh9, Ndufb10, Sod2, St3gal5, Faap24, Cidea,
Mybpc3, Palm2akap2, Dnajc15, Klhl41, Ppp1r3c, Dyrk2, Eif2s2, Raly, Kank1, Tpm1, Stmn1, Tgm2, Rangrf, Slc35f5, Cycs, Mpc1, Hmgn3, Hrg, Osbpl9, Tmem222, Rapgef5, Isg20l1, LOC100910973, Coq3, Myadm,
Bola3, Ehd2, Phb2, Cep19, Irf2bpl, Il2rg, Babam2, Apoo, Etfb, Abra, Adamts1, Ss18, Uba2, Rps19, Dot1l, Ran, Lage3, Tmed4, Bckdhb, Pabir1, Sfpq, Col5a3, Pitrm1, Cavin3, Tpm4,
Klf4, Cops2, Stk10, Ghdc, Qki, Ndufv2, Pxmp2, Son, Atf3, Ifrd1, P4hb, Rras2, Rps3a, Nisch, Akt1, Fhl2, Col6a3, Nlgn2, Htra3, Zfp36l1, Rps6, Alas1, Prp2, Postn, Cav1,
Xirp1, Spink8, Srrm2, Mdh2, Golga4, Acadvl, Mfn2, Ppp2cb, Rnf7, Cs, Mrps5, Hspa5, Acy1, Igfbp5, Mtx2, Acot13, Atp1b1, Dmrt2, Bmal1, Zc3h15-ps3, Bzw2, Smim3, Bag1, Slc3a1, Ldb3,
Hspa4, Pgam1, Arhgap21, Tnfaip1, Snrnp27, Atp5mc1, Tsc22d4, Acta1, Fermt2, Fos, Man1c1, Dus1l, Pkp2, Cox18, Fblim1, Lsm5, Pecr, Lamtor2, Rnf114, Atp5f1c, Vegfa, Atp5f1a, Baiap2, Cox7b, Cpt1b,
Uqcrc2, Hao2, Timm8a1, Map4k3, Mrps35, Septin2, Inpp5f, Plpp3, Bag3, Nme2, Ndufb5, Bzw1, Rhot1, Ints14, Penk, Vdac2, Rpl10, Fyttd1, Depp1, Pklr, Trim35, Rmi1, Mtarc2, Rbis, Cfl1,
Lmcd1, Acaa2, Top1, Dnpep, Mxd4, Dab2ip, Smap2, Pxmp4, Ccn2, Eif4e, Tnni3, Glod5, Popdc2, Emc2, Nptxr, Ndufb7, Fxyd2, Rd3l, Etnk1, Fmc1, Zfp638, Fzd5, Nid2, Nrep, Chmp5,
Ptgr2, Pck1, Bag6, Lamb1, Tsc22d1, Tnfrsf12a, Marcks, Kcnt1, Txnip, Lum, Ets1, Mlip, Inhbe, Ankrd13c, Snw1, Hmga2, Cox5a, Ppp1cb, Rbm18, Tagln2, Psma4, Ldhal1, Rpl6, Gsta2, Btbd1,
Cox8b, Enc1, Pkdcc, Plat, Lman1, Get4, G0s2, Ibsp, Fabp4, Coa5, Tbca, Lrpprc, Tmem14c, Pdk1, Apln, Serbp1, Decr1, Btf3, Mrpl11, Sert1, Mavs, Cmbl, Rps11, Kgd4, Klhl7

Set: Racepinephrine-0.77 mg/kg in Saline-Rat-Heart-5d
